Organism: Homo sapiens
Source: Harmonizome dataset CM4AI KOLF21J CRISPRi Gene Perturbation Atlas
Set type: gene perturbation
Association: gene-gene perturbation associations by differential expression of gene A following perturbation of gene B
Measurement: gene expression by RNA-seq

Increased expression (280):
TMPRSS11A, DCAF4L1, ELMO3, PNMA5, TBX15, MRPL53, CLEC19A, CYP4A11, CCDC60, OR2AG1, AIFM3, SLC16A8, GYPB, SPINK6, PTX3, HMGCLL1, ENPP6, SOX1, PDE6A, TNFRSF13B, SLC5A8, VTN, CHRNG, VWA5B2, MS4A4A,
ROBO4, CTRL, GPR26, ADAD2, DIO3, ASGR2, GYS2, LVRN, FAM9C, KIAA1755, HACD4, TRIB3, CLCF1, PCDHGA11, EBI3, SPDEF, BHMT2, HYPK, CA6, UBE2U, SFTPD, ZNF556, TNS4, LCN15, HEATR9,
CD68, TTLL9, YY2, GMNC, AGFG2, HIGD1C, TEKTL1, NHLH2, RAG2, TAS2R60, PNLIPRP2, HTRA4, RHCG, DNAAF1, TAF9B, TMPRSS5, TRIM31, C10orf53, IMPG1, SULT1B1, NECTIN4, IRF2-DT, LOC124904542, TMEM238L, CFAP276,
CFAP299, MAJIN, TMEM270, TMEM273, TERB1, MINAR2, SPACA9, GPAT3, ARL14EPL, OSTN, STYK1, TMCO2, C3orf80, GHSR, TSGA10IP, TRIM68, OAS3, TMEM229A, ISM2, ZNF98, ARHGDIG, LTC4S, MIP, KLRF1, CSAG2,
TUBA4B, DLK1, MMD2, ASIC3, FAM131C, SAA1, BARX1, EXOC3L1, CDK5R2, FAM186A, CFAP45, PLVAP, RTBDN, PHOSPHO1, LMTK3, TMEM150B, RORC, LIME1, CD177, SRGN, P2RX2, FAM135B, ABCB1, CRYBA4, TF,
EPHA3, FCRLB, TMIGD2, VWF, SKAP1, LMOD3, GFI1B, LCN1, SLC7A9, BTNL3, WFDC8, SCT, DNAH10, SLC6A17, FBP2, SULT2A1, C11orf16, CPA2, AKR1B10, MEFV, SNX31, MYF5, FAM209A, PAOX, TP63,
MOS, NOTCH4, SPINT4, FAIM2, VPREB3, DCST1, OTP, PITX2, ZC2HC1B, ADAMTS18, LAMB3, WNT10B, FCER1G, SEZ6L, RASGRF1, CHST5, PCDH12, NLRP1, IL17C, CTSO, DND1, POTEJ, CYP2J2, SLC38A3, APOL6,
LAMP3, ZBED6, CACNA2D4, OR51I2, IGIP, PGM5, CD27, ANXA1, RGPD5, MAGEA12, BANF2, ZNF880, PHKG2, NLRC3, PRB3, PNISR, TMEM64, SDK2, TLR5, ARCN1, RBFOX1, MIGA1, ANKRD28, MIEF1, TXNL1,
FABP7, FLAD1, LZIC, PRKACB, ST3GAL3, CRACR2A, ETV7, SMIM38, PLAGL2, ENTPD3, ARPC3, CUX1, P3H4, EPHX4, CCDC78, CHADL, LOC122539214, ANGPT4, C11orf86, SYT9, HLA-C, RPLP2, IDH2, AHCTF1, FAM50B,
BTN3A3, ANKRA2, SERPINI1, PIP4P2, CHMP1B, FTL, MAP3K11, RAD23A, PSMB2, RGS16, IFNAR1, DCP1A, NUDT1, LPAR4, NHS, GALE, RCN2, QTMAN, MYL12A, KCNQ1, PPP5C, HIGD1A, RWDD1, GRM8, ANGPT1,
TSBP1, DYNLT3, TMEM35B, ZNF525, KRTCAP3, TOX3, TRABD, RPL8, KANSL1L, PABPC4L, PAMR1, PCCB, CYB5A, PLAC9, NPRL2, VPS72, ATP1B1, TSSK3, COQ2, TRAF1, SLC67A1, ZNF222, ANKFN1, CNR1, RPH3A,
ERCC2, PRSS27, PPP4R2, ZNF677, ABRAXAS1

Decreased expression (150):
- TP53TG5 (TP53 target 5)
- SPDYE2B (speedy/RINGO cell cycle regulator family member E2B)
- OR2H2 (olfactory receptor family 2 subfamily H member 2)
- GALNT15 (polypeptide N-acetylgalactosaminyltransferase 15)
- CELA2B (chymotrypsin like elastase 2B)
- TTYH2 (tweety family member 2)
- MATN1 (matrilin 1)
- FNDC5 (fibronectin type III domain containing 5)
- RFX4 (regulatory factor X4)
- CYB561D1 (cytochrome b561 family member D1)
- CRB1 (crumbs cell polarity complex component 1)
- CYP2C18 (cytochrome P450 family 2 subfamily C member 18)
- HCRTR1 (hypocretin receptor 1)
- ANXA9 (annexin A9)
- GABRA1 (gamma-aminobutyric acid type A receptor subunit alpha1)
- SLC5A10 (solute carrier family 5 member 10)
- IKZF3 (IKAROS family zinc finger 3)
- NMNAT1 (nicotinamide nucleotide adenylyltransferase 1)
- PLK3 (polo like kinase 3)
- NPY (neuropeptide Y)
- PARP10 (poly(ADP-ribose) polymerase family member 10)
- NME8 (NME/NM23 family member 8)
- ZNF614 (zinc finger protein 614)
- LCA5L (lebercilin LCA5 like)
- RDH12 (retinol dehydrogenase 12)
- ADAMTSL2 (ADAMTS like 2)
- TRPV6 (transient receptor potential cation channel subfamily V member 6)
- TMC3 (transmembrane channel like 3)
- SMOC1 (SPARC related modular calcium binding 1)
- OR2A5 (olfactory receptor family 2 subfamily A member 5)
- SAMD5 (sterile alpha motif domain containing 5)
- VSTM1 (V-set and transmembrane domain containing 1)
- DTX1 (deltex E3 ubiquitin ligase 1)
- PIWIL4 (piwi like RNA-mediated gene silencing 4)
- CNTFR (ciliary neurotrophic factor receptor)
- SPAG4 (sperm associated antigen 4)
- ZNF441 (zinc finger protein 441)
- NBPF10 (NBPF member 10)
- GPHA2 (glycoprotein hormone subunit alpha 2)
- C1orf74 (chromosome 1 open reading frame 74)
- GAREM2 (GRB2 associated regulator of MAPK1 subtype 2)
- TEKTIP1 (tektin bundle interacting protein 1)
- H2BC17 (H2B clustered histone 17)
- LYAR (Ly1 antibody reactive)
- KLK7 (kallikrein related peptidase 7)
- CRLF1 (cytokine receptor like factor 1)
- RDX (radixin)
- DSCAML1 (DS cell adhesion molecule like 1)
- PCDHGA5 (protocadherin gamma subfamily A, 5)
- H4C12 (H4 clustered histone 12)
- ALS2CL (ALS2 C-terminal like)
- OR2A12 (olfactory receptor family 2 subfamily A member 12)
- GABRR2 (gamma-aminobutyric acid type A receptor subunit rho2)
- KCNE2 (potassium voltage-gated channel subfamily E regulatory subunit 2)
- HMG20A (high mobility group 20A)
- HAUS1 (HAUS augmin like complex subunit 1)
- MAFF (MAF bZIP transcription factor F)
- EIF5A (eukaryotic translation initiation factor 5A)
- CSNK1G1 (casein kinase 1 gamma 1)
- SF1 (splicing factor 1)
- DUSP19 (dual specificity phosphatase 19)
- LSM12 (LSM12 homolog)
- SIN3A (SIN3 transcription regulator family member A)
- ZNF529 (zinc finger protein 529)
- PNMA3 (PNMA family member 3)
- FLT1 (fms related receptor tyrosine kinase 1)
- MLPH (melanophilin)
- AKR1B1 (aldo-keto reductase family 1 member B)
- LDB3 (LIM domain binding 3)
- KCNMA1 (potassium calcium-activated channel subfamily M alpha 1)
- RCOR2 (REST corepressor 2)
- BRD1 (bromodomain containing 1)
- ERICH5 (glutamate rich 5)
- SIAE (sialic acid acetylesterase)
- ALOX5 (arachidonate 5-lipoxygenase)
- PEX26 (peroxisomal biogenesis factor 26)
- ENPP2 (ectonucleotide pyrophosphatase/phosphodiesterase 2)
- PPP1R16A (protein phosphatase 1 regulatory subunit 16A)
- PAXIP1 (PAX interacting protein 1)
- NUCB2 (nucleobindin 2)
- RGS6 (regulator of G protein signaling 6)
- BPGM (bisphosphoglycerate mutase)
- CTDP1 (CTD phosphatase 1)
- HSD11B1L (hydroxysteroid 11-beta dehydrogenase 1 like)
- ENKUR (enkurin, TRPC channel interacting protein)
- CCDC63 (coiled-coil domain containing 63)
- NAA35 (N-alpha-acetyltransferase 35, NatC auxiliary subunit)
- KCTD12 (potassium channel tetramerization domain containing 12)
- THAP6 (THAP domain containing 6)
- ZNF799 (zinc finger protein 799)
- H1-3 (H1.3 linker histone, cluster member)
- DCTN4 (dynactin subunit 4)
- CKAP2 (cytoskeleton associated protein 2)
- PAPSS2 (3'-phosphoadenosine 5'-phosphosulfate synthase 2)
- GTPBP8 (GTP binding protein 8)
- ADAM19 (ADAM metallopeptidase domain 19)
- RRM1 (ribonucleotide reductase catalytic subunit M1)
- STX1B (syntaxin 1B)
- CHERP (calcium homeostasis endoplasmic reticulum protein)
- ALS2 (alsin Rho guanine nucleotide exchange factor ALS2)
- FBXO8 (F-box protein 8)
- VBP1 (VHL binding protein 1)
- DGKE (diacylglycerol kinase epsilon)
- CSTF3 (cleavage stimulation factor subunit 3)
- AGAP9 (ArfGAP with GTPase domain, ankyrin repeat and PH domain 9)
- SFPQ (splicing factor proline and glutamine rich)
- LSMEM2 (leucine rich single-pass membrane protein 2)
- DPP7 (dipeptidyl peptidase 7)
- EMC3 (ER membrane protein complex subunit 3)
- PIGM (phosphatidylinositol glycan anchor biosynthesis class M)
- NMI (N-myc and STAT interactor)
- RTL8C (retrotransposon Gag like 8C)
- FAM171A2 (family with sequence similarity 171 member A2)
- GEM (GTP binding protein overexpressed in skeletal muscle)
- SULT1A1 (sulfotransferase family 1A member 1)
- SMAGP (small cell adhesion glycoprotein)
- PUF60 (poly(U) binding splicing factor 60)
- ARAP1 (ArfGAP with RhoGAP domain, ankyrin repeat and PH domain 1)
- MCOLN3 (mucolipin TRP cation channel 3)
- RHOB (ras homolog family member B)
- CAMK1 (calcium/calmodulin dependent protein kinase I)
- SEZ6 (seizure related 6 homolog)
- NUP155 (nucleoporin 155)
- ZNF506 (zinc finger protein 506)
- LITAF (lipopolysaccharide induced TNF factor)
- DHCR7 (7-dehydrocholesterol reductase)
- FBXO16 (F-box protein 16)
- MAGED2 (MAGE family member D2)
- IKZF5 (IKAROS family zinc finger 5)
- ZNF394 (zinc finger protein 394)
- LIN52 (lin-52 DREAM MuvB core complex component)
- SUSD5 (sushi domain containing 5)
- LYSMD1 (LysM domain containing 1)
- NDUFAF6 (NADH:ubiquinone oxidoreductase complex assembly factor 6)
- EEF1E1 (eukaryotic translation elongation factor 1 epsilon 1)
- FAM221A (family with sequence similarity 221 member A)
- SLC38A10 (solute carrier family 38 member 10)
- ENTPD5 (ectonucleoside triphosphate diphosphohydrolase 5)
- RRP8 (ribosomal RNA processing 8)
- STAM (signal transducing adaptor molecule)
- DENND1A (DENN domain containing 1A)
- KIF2C (kinesin family member 2C)
- GLCE (glucuronic acid epimerase)
- SYNGR2 (synaptogyrin 2)
- HNRNPM (heterogeneous nuclear ribonucleoprotein M)
- FBXL20 (F-box and leucine rich repeat protein 20)
- E2F2 (E2F transcription factor 2)
- RNLS (renalase, FAD dependent amine oxidase)
- FAM32A (family with sequence similarity 32 member A)
- DERL2 (derlin 2)

Gene set: DMAC1
distal membrane arm assembly component 1 (NCBI Entrez Gene Database, 90871)
